CRCGN014_HEPG2_3H:K09
Homo sapiens, Harmonizome dataset Carcinogenome Chemical Perturbation Carcinogenicity Signatures

(2s)-2-amino-4-(2-aminophenyl)-4-oxobutanoic acid 20.17 um perturbation at 3 h in HEPG2 (Carcinogenome)

Set type: small molecule perturbation
Association: gene-small molecule perturbation associations by differential expression of gene following small molecule perturbation
Measurement: gene expression by L1000 assay

Increased expression (57):
INPP4B, CXCL2, SNAP25, CCL2, HERC6, ATP11B, CGRRF1, PMM2, CHMP6, TREM1, CASP2, CSK, GNAI1, CARMIL1, MAMLD1, MLLT11, KIFBP, UBR7, ADRB2, RAP1GAP, CASP10, LOC122526780, CYCS, STIMATE, ABCC5,
EVL, CLPX, RXYLT1, CDC25B, TEX10, FZD7, CEP57, VGLL4, FCHO1, TIPARP, SV2C, IKZF1, CACNA1H, PLSCR1, GPATCH8, VAT1, TLE1, KCNH4, HTR1F, SLC10A1, SLC22A1, SAA2, ABHD6, OCA2, CWC25,
CTNNB1, KDM4D, ICMT, KCNQ3, GRM6, MAP7, SORBS3

Decreased expression (35):
- CASP7 (caspase 7)
- CDC20 (cell division cycle 20)
- OXA1L (OXA1L mitochondrial inner membrane insertase)
- PRPF4 (pre-mRNA splicing tri-snRNP complex factor PRPF4)
- DNAJA3 (DnaJ heat shock protein family (Hsp40) member A3)
- LAP3 (leucine aminopeptidase 3)
- ZNF586 (zinc finger protein 586)
- COG2 (component of oligomeric golgi complex 2)
- CCNB2 (cyclin B2)
- ZMIZ1 (zinc finger MIZ-type containing 1)
- HSD17B11 (hydroxysteroid 17-beta dehydrogenase 11)
- TRIB3 (tribbles pseudokinase 3)
- GOLT1B (golgi transport 1B)
- DNM1L (dynamin 1L)
- DCK (deoxycytidine kinase)
- ITFG1 (integrin alpha FG-GAP repeat containing 1)
- NGRN (neugrin, neurite outgrowth associated)
- NVL (nuclear VCP like)
- FADS2 (fatty acid desaturase 2)
- RNF167 (ring finger protein 167)
- YKT6 (YKT6 vesicular SNARE protein)
- BCL2L2 (BCL2 like 2)
- TARBP1 (tRNA guanosine 2 -O-methyltransferase TARBP1)
- CTSD (cathepsin D)
- WDR7 (WD repeat domain 7)
- VEGFA (vascular endothelial growth factor A)
- CEBPG (CCAAT enhancer binding protein gamma)
- CLIP2 (CAP-Gly domain containing linker protein 2)
- SH3GLB2 (SH3 domain containing GRB2 like, endophilin B2)
- HMGCS1 (3-hydroxy-3-methylglutaryl-CoA synthase 1)
- MED28 (mediator complex subunit 28)
- YME1L1 (YME1 like 1 ATPase)
- ELOVL1 (ELOVL fatty acid elongase 1)
- ST6GALNAC2 (ST6 N-acetylgalactosaminide alpha-2,6-sialyltransferase 2)
- EHBP1L1 (EH domain binding protein 1 like 1)
